Silenced gene: EPS8L1
Species: Homo sapiens
Database: CM4AI KOLF21J CRISPRi Gene Perturbation Atlas, Harmonizome

Up-regulated genes (221):
AANAT, ABCC9, ACOT13, ACP3, ACTR3C, ADAM8, ADAMTSL2, AKR1D1, ALAS2, ALG14, ANKRD62, ANP32E, APBB1IP, APOA1, ASCL3, ATP13A5, ATRAID, BAIAP3, BDKRB1, BEST3, BIRC3, BTNL8, C1orf141, C1QTNF4, CALCB,
CATSPERD, CCNB3, CCR8, CD27, CDKN2A, CELA1, CES1, CFAP184, CFAP418, CFAP65, CHID1, CHRM1, CHRND, CLDN2, CLDN5, CLEC18B, CLEC7A, COLEC11, COX6A1, CPLX1, CROCC2, CRYGN, CSTL1, CX3CR1, CXCL13,
CYP2A6, CYP7A1, DCTPP1, DES, DRD2, DUSP26, DYNAP, EDAR, ELANE, EN1, ERG28, FAIM2, FAM228A, FAM78A, GOLGA8K, GPAA1, GPM6A, GRAP, GRIA4, GRID1, GRIN3A, GRXCR1, HAUS1, HLA-DOB, HMX1,
HOXB3, IDH1, IFITM10, KCNA6, KCNE2, KLHL1, KLK3, KLRK1, KMO, KRT80, LCN15, LECT2, LEF1, LRRC10B, LRRN4, LRTM3, LTBP2, LVRN, LY6G6D, LY6L, LYG2, MAGED4, MAMDC4, MAPK11, MPV17,
MRPL33, MS4A12, MYLK2, MYO1G, MZB1, NADK, NAPA, NAPSA, NIM1K, NKX6-1, NOTCH2NLB, NRDE2, NRN1, NT5C1B, NXNL1, ODAM, OOEP, OR13A1, OR1M1, OR9A2, OSGIN1, OSR1, P2RY11, PAPOLB, PAX3,
PAX8, PCDHGC4, PCP4L1, PDIA6, PDZRN4, PITX3, PKP1, PLA2G5, PNPLA1, POM121L2, PPDPFL, PPP1R14B, PRDM12, PRDX6, PRM1, PROB1, PRPSAP2, PRR15L, PSMA2, PTGFR, PTPRQ, R3HDML, RABAC1, RASEF, RFX8,
RHAG, RIPK4, RNASE9, RNF222, RPL13, RPL28, RPS27, RS1, RTN4RL1, RTP3, RUNX3, S100B, SCML4, SDHAF4, SERINC4, SERPINB2, SHCBP1L, SLAMF1, SLC12A7, SLC16A8, SLC22A16, SLC25A19, SLC38A3, SLC39A5, SLC5A11,
SLC6A18, SLCO2B1, SLITRK1, SNRPB, SNRPF, SNTG1, SORCS2, SPINT4, SPRR2F, SRGN, STARD6, SUDS3, TALDO1, TEKT5, TENT5D, TFAP2A, TFDP1, TGM6, THPO, TLR9, TMBIM4, TMEM109, TMEM79, TMIGD2, TMPRSS6,
TNS4, TOMM20L, TPSB2, TREH, TTC31, TTR, TWIST1, UBE2U, UCN, UFSP1, VAV1, VSX2, VTCN1, WDR93, WNT8B, ZAR1, ZAR1L, ZDHHC11B, ZNF324B, ZNF816, ZYG11A
